olaparib_NCI-H2122
Homo sapiens, Harmonizome dataset Tahoe Therapeutics Tahoe 100M Perturbation Atlas

olaparib perturbation in NCI-H2122 cell line (Tahoe Therapeutics)

Set type: drug perturbation
Association: gene-drug perturbation associations by differential expression of gene following drug perturbation
Measurement: gene expression by RNA-seq

Increased expression (100):
- PDE4D (phosphodiesterase 4D)
- NDRG1 (N-myc downstream regulated 1)
- NAMPT (nicotinamide phosphoribosyltransferase)
- GBE1 (1,4-alpha-glucan branching enzyme 1)
- FAM13A (family with sequence similarity 13 member A)
- KMT2E (lysine methyltransferase 2E (inactive))
- MTUS1 (microtubule associated scaffold protein 1)
- FNDC3A (fibronectin type III domain containing 3A)
- UBE2D3 (ubiquitin conjugating enzyme E2 D3)
- P4HA1 (prolyl 4-hydroxylase subunit alpha 1)
- ERRFI1 (ERBB receptor feedback inhibitor 1)
- EXT1 (exostosin glycosyltransferase 1)
- LAMB3 (laminin subunit beta 3)
- KRT17 (keratin 17)
- ELL2 (elongation factor for RNA polymerase II 2)
- ZC3HAV1 (zinc finger CCCH-type containing, antiviral 1)
- DSCAM (DS cell adhesion molecule)
- GPBP1 (GC-rich promoter binding protein 1)
- KMT2C (lysine methyltransferase 2C)
- OGA (O-GlcNAcase)
- RBM39 (RNA binding motif protein 39)
- MYO1E (myosin IE)
- PDPK1 (3-phosphoinositide dependent protein kinase 1)
- TPT1 (tumor protein, translationally-controlled 1)
- KDM3A (lysine demethylase 3A)
- ZNF292 (zinc finger protein 292)
- TPD52 (tumor protein D52)
- SPATS2L (spermatogenesis associated serine rich 2 like)
- BTAF1 (B-TFIID TATA-box binding protein associated factor 1)
- GNPDA1 (glucosamine-6-phosphate deaminase 1)
- ANKHD1 (ankyrin repeat and KH domain containing 1)
- SOD2 (superoxide dismutase 2)
- PAN3 (poly(A) specific ribonuclease subunit PAN3)
- FHIP1A (FHF complex subunit HOOK interacting protein 1A)
- NR3C1 (nuclear receptor subfamily 3 group C member 1)
- SMURF1 (SMAD specific E3 ubiquitin protein ligase 1)
- MAP3K2 (mitogen-activated protein kinase kinase kinase 2)
- SLC38A1 (solute carrier family 38 member 1)
- KANSL1 (KAT8 regulatory NSL complex subunit 1)
- NFAT5 (nuclear factor of activated T cells 5)
- RAB6A (RAB6A, member RAS oncogene family)
- NPM1 (nucleophosmin 1)
- FOXO3 (forkhead box O3)
- BHLHE40 (basic helix-loop-helix family member e40)
- AKAP10 (A-kinase anchoring protein 10)
- PLOD2 (procollagen-lysine,2-oxoglutarate 5-dioxygenase 2)
- ROBO2 (roundabout guidance receptor 2)
- HOOK2 (hook microtubule tethering protein 2)
- IFIH1 (interferon induced with helicase C domain 1)
- SLC2A3 (solute carrier family 2 member 3)
- SEMA3A (semaphorin 3A)
- NCOR1 (nuclear receptor corepressor 1)
- ERC2 (ELKS/RAB6-interacting/CAST family member 2)
- CSNK1A1 (casein kinase 1 alpha 1)
- AFF1 (ALF transcription elongation factor 1)
- ELF2 (E74 like ETS transcription factor 2)
- HIF1A (hypoxia inducible factor 1 subunit alpha)
- CNOT2 (CCR4-NOT transcription complex subunit 2)
- SMYD3 (SET and MYND domain containing 3)
- PTGES2 (prostaglandin E synthase 2)
- SDC4 (syndecan 4)
- CCNY (cyclin Y)
- CANX (calnexin)
- GCLC (glutamate-cysteine ligase catalytic subunit)
- CA12 (carbonic anhydrase 12)
- ANKRD10 (ankyrin repeat domain 10)
- POLR2A (RNA polymerase II subunit A)
- FTL (ferritin light chain)
- ANXA1 (annexin A1)
- JMJD1C (jumonji domain containing 1C)
- PHLDB2 (pleckstrin homology like domain family B member 2)
- SSBP2 (single stranded DNA binding protein 2)
- TXNIP (thioredoxin interacting protein)
- PRRC2C (proline rich coiled-coil 2C)
- GAPDH (glyceraldehyde-3-phosphate dehydrogenase)
- DST (dystonin)
- TXNRD1 (thioredoxin reductase 1)
- DIAPH1 (diaphanous related formin 1)
- PKM (pyruvate kinase M1/2)
- ITGA2 (integrin subunit alpha 2)
- MCTP1 (multiple C2 and transmembrane domain containing 1)
- RPL26 (ribosomal protein L26)
- KTN1 (kinectin 1)
- CHD1 (chromodomain helicase DNA binding protein 1)
- ERO1A (endoplasmic reticulum oxidoreductase 1 alpha)
- RPS8 (ribosomal protein S8)
- CHD1L (chromodomain helicase DNA binding protein 1 like)
- FMNL2 (formin like 2)
- IGFBP3 (insulin like growth factor binding protein 3)
- CEP350 (centrosomal protein 350)
- VPS13B (vacuolar protein sorting 13 homolog B)
- ASAP1 (ArfGAP with SH3 domain, ankyrin repeat and PH domain 1)
- LDHA (lactate dehydrogenase A)
- EIF3A (eukaryotic translation initiation factor 3 subunit A)
- CPNE8 (copine 8)
- ARB2A (ARB2 cotranscriptional regulator A)
- MAP3K20 (mitogen-activated protein kinase kinase kinase 20)
- SLC2A1 (solute carrier family 2 member 1)
- DIAPH2 (diaphanous related formin 2)
- BRWD1 (bromodomain and WD repeat domain containing 1)

Decreased expression (100):
- MUC16 (mucin 16, cell surface associated)
- LMO7 (LIM domain 7)
- LAMC2 (laminin subunit gamma 2)
- MGAT5 (alpha-1,6-mannosylglycoprotein 6-beta-N-acetylglucosaminyltransferase)
- GRB10 (growth factor receptor bound protein 10)
- CYP3A5 (cytochrome P450 family 3 subfamily A member 5)
- KIF13B (kinesin family member 13B)
- ATOSA (atos homolog A)
- RBM47 (RNA binding motif protein 47)
- CEMIP (cell migration inducing hyaluronidase 1)
- ANKRD36C (ankyrin repeat domain 36C)
- SPNS2 (SPNS lysolipid transporter 2, sphingosine-1-phosphate)
- BRIP1 (BRCA1 interacting DNA helicase 1)
- CEACAM6 (CEA cell adhesion molecule 6)
- SEMA3C (semaphorin 3C)
- EXOC6B (exocyst complex component 6B)
- KYNU (kynureninase)
- NCOR2 (nuclear receptor corepressor 2)
- INTS6 (integrator complex subunit 6)
- MACC1 (MET transcriptional regulator MACC1)
- SCEL (sciellin)
- TGFA (transforming growth factor alpha)
- ZNF638 (zinc finger protein 638)
- ITCH (itchy E3 ubiquitin protein ligase)
- CEACAM5 (CEA cell adhesion molecule 5)
- NALF1 (NALCN channel auxiliary factor 1)
- PTPN12 (protein tyrosine phosphatase non-receptor type 12)
- STAT1 (signal transducer and activator of transcription 1)
- DLG1 (discs large MAGUK scaffold protein 1)
- VIM (vimentin)
- ANTXR2 (ANTXR cell adhesion molecule 2)
- PAG1 (phosphoprotein membrane anchor with glycosphingolipid microdomains 1)
- FNDC3B (fibronectin type III domain containing 3B)
- CNKSR3 (CNKSR family member 3)
- APBB2 (amyloid beta precursor protein binding family B member 2)
- ZNF185 (zinc finger protein 185 with LIM domain)
- MUC13 (mucin 13, cell surface associated)
- RAB11FIP1 (RAB11 family interacting protein 1)
- CATSPERB (catsper channel auxiliary subunit beta)
- OSMR (oncostatin M receptor)
- SLC7A11 (solute carrier family 7 member 11)
- STEAP4 (STEAP4 metalloreductase)
- GPCPD1 (glycerophosphocholine phosphodiesterase 1)
- TPCN1 (two pore segment channel 1)
- ARFGEF1 (ARF guanine nucleotide exchange factor 1)
- AKAP13 (A-kinase anchoring protein 13)
- PTPRM (protein tyrosine phosphatase receptor type M)
- AGAP1 (ArfGAP with GTPase domain, ankyrin repeat and PH domain 1)
- SAMD9 (sterile alpha motif domain containing 9)
- STAT3 (signal transducer and activator of transcription 3)
- TPM4 (tropomyosin 4)
- SCFD1 (sec1 family domain containing 1)
- PLSCR1 (phospholipid scramblase 1)
- IRAK2 (interleukin 1 receptor associated kinase 2)
- ABHD17C (abhydrolase domain containing 17C, depalmitoylase)
- CD46 (CD46 molecule)
- SAMD12 (sterile alpha motif domain containing 12)
- GOLGA3 (golgin A3)
- FOSL2 (FOS like 2, AP-1 transcription factor subunit)
- TMPRSS4 (transmembrane serine protease 4)
- MCU (mitochondrial calcium uniporter)
- ATP13A3 (ATPase 13A3)
- GSK3B (glycogen synthase kinase 3 beta)
- TPTEP2-CSNK1E (TPTEP2-CSNK1E readthrough)
- VEZT (vezatin, adherens junctions transmembrane protein)
- EFNA5 (ephrin A5)
- TJP2 (tight junction protein 2)
- CD55 (CD55 molecule (Cromer blood group))
- PMM2 (phosphomannomutase 2)
- GMDS (GDP-mannose 4,6-dehydratase)
- MAP3K5 (mitogen-activated protein kinase kinase kinase 5)
- INPP4B (inositol polyphosphate-4-phosphatase type II B)
- ADAR (adenosine deaminase RNA specific)
- MAN2A1 (mannosidase alpha class 2A member 1)
- ADAM10 (ADAM metallopeptidase domain 10)
- ABCG1 (ATP binding cassette subfamily G member 1)
- CCND1 (cyclin D1)
- AKAP9 (A-kinase anchoring protein 9)
- ZBTB20 (zinc finger and BTB domain containing 20)
- EGFR (epidermal growth factor receptor)
- SEMA4B (semaphorin 4B)
- SLC6A14 (solute carrier family 6 member 14)
- SLMAP (sarcolemma associated protein)
- KDM6A (lysine demethylase 6A)
- PKN2 (protein kinase N2)
- HS6ST3 (heparan sulfate 6-O-sulfotransferase 3)
- NIPBL (NIPBL cohesin loading factor)
- RERE (arginine-glutamic acid dipeptide repeats)
- WSB1 (WD repeat and SOCS box containing 1)
- MAML2 (mastermind like transcriptional coactivator 2)
- FHIT (fragile histidine triad diadenosine triphosphatase)
- LRRFIP1 (LRR binding FLII interacting protein 1)
- ARID5B (AT-rich interaction domain 5B)
- SP100 (SP100 nuclear body protein)
- CLDN7 (claudin 7)
- SAMD4A (sterile alpha motif domain containing 4A)
- PPP2R2C (protein phosphatase 2 regulatory subunit Bgamma)
- PTMA (prothymosin alpha)
- CD59 (CD59 molecule (CD59 blood group))
- ZKSCAN1 (zinc finger with KRAB and SCAN domains 1)
